Minodronic acid_NCI-H2122
Homo sapiens, Harmonizome dataset Tahoe Therapeutics Tahoe 100M Perturbation Atlas

Minodronic acid perturbation in NCI-H2122 cell line (Tahoe Therapeutics)

Set type: drug perturbation
Association: gene-drug perturbation associations by differential expression of gene following drug perturbation
Measurement: gene expression by RNA-seq

Increased expression (100):
DSCAM, SAMD4A, ATP2C2, BACE2, PDE4D, LAMC2, MMAB, CEMIP, FAM13A, PDLIM5, LMO7, MYO5B, GPRC5A, ABHD17C, LAMB3, AFF1, TM9SF3, MCTP2, TJP1, MCL1, AKAP13, EGFR, RNF145, NPTN, KYNU,
VEGFA, ARHGAP5, MYH9, CAPZA2, NUMB, ELL2, TM4SF1, SEMA4B, HIVEP2, LAMA4, CEACAM5, LDLR, DDIT4, MYO1E, VCL, ERRFI1, MGAT5, FZR1, MLPH, SCEL, HSPA8, ATM, HOOK2, SEMA3C, PLAUR,
CSDE1, INTS6, H3-3B, COL6A3, SYNE2, MYO10, NABP1, ATOSA, PRKG1, ZNF292, KIF13B, APBB2, KLF5, DOCK5, ABI1, FAT1, DYRK1A, AGAP1, PRKAR1A, RAB11FIP1, ANKRD12, PITPNC1, DIP2C, ACTN1, TRPM7,
CREBBP, MAPK6, USP24, ABCG1, INHBA, XPO1, JAK1, SOS1, BCAR3, BZW1, ARHGAP12, EIF4A2, RPRD2, OFD1, EHF, SLC12A2, POLR2A, PHLDB2, ADAMTS6, MAP3K5, IL1RN, PUM1, FHIP1A, HS6ST3, LAMC1

Decreased expression (100):
GAPDH, IGF2, MT2A, HSP90AA1, FTL, VIM, SERPINE1, FLNB, FBF1, PABPC1, SERPINA1, GBE1, NAP1L1, RPS16, ZBTB20, IGFBP3, LOXL2, AKAP12, MAP4K4, IMMP2L, TMSB10, HSPA5, POTEF, NDRG1, ACTG1,
RPL11, FNDC3B, RNF213, DLG1, P4HB, RPS19, GPC6, TSC22D2, PDIA3, PARP14, SEMA5A, SLC39A11, RPLP1, DLC1, PLOD2, IGF2BP2, NALF1, RBMS3, FN1, KANSL1, S100A6, CALM1, CCND1, ZC3HAV1, RAB7A,
PDE10A, RACK1, ZFP36L1, SIPA1L3, SBF2, RPL31, SEPTIN2, NF1, UBA6, ERBIN, ARHGAP26, C3, CCDC88A, SLC25A37, SASH1, TRA2A, ZFC3H1, KCNMA1, RAB10, ALCAM, SEPTIN7, CDK17, RPL37A, RPL38, FBXO11,
DIAPH3, RPL37, ASAP1, MACF1, RPS29, HSP90AB1, SKAP2, LMNA, YWHAB, AFF4, GOLGA4, EIF1, SUPT3H, TAS2R14, STAU2, OLA1, UACA, MTDH, SCD, UBE2E2, SMYD3, TPI1, ABCA1, MIS18BP1, ECE1
